Organism: Homo sapiens
Source: Enrichr library LINCS L1000 Chem Pert
Set type: genes differentially expressed after treatment with a drug or compound
Resource: https://clue.io/

Up-regulated or higher (64):
- DBP (D-box binding PAR bZIP transcription factor)
- NR0B2 (nuclear receptor subfamily 0 group B member 2)
- CAPRIN2 (caprin family member 2)
- CCND3 (cyclin D3)
- NPR2 (natriuretic peptide receptor 2)
- DYNC1LI2 (dynein cytoplasmic 1 light intermediate chain 2)
- UBE2J1 (ubiquitin conjugating enzyme E2 J1)
- ACAA2 (acetyl-CoA acyltransferase 2)
- DUX1 (double homeobox 1)
- HGD (homogentisate 1,2-dioxygenase)
- CILP (cartilage intermediate layer protein)
- CCL7 (C-C motif chemokine ligand 7)
- SOX11 (SRY-box transcription factor 11)
- RETREG2 (reticulophagy regulator family member 2)
- CCDC22 (CCC complex scaffolding subunit CCDC22)
- DPM2 (dolichyl-phosphate mannosyltransferase subunit 2, regulatory)
- CD59 (CD59 molecule (CD59 blood group))
- AASS (aminoadipate-semialdehyde synthase)
- GULP1 (GULP PTB domain containing engulfment adaptor 1)
- ITCH (itchy E3 ubiquitin protein ligase)
- ELAVL1 (ELAV like RNA binding protein 1)
- NALF2 (NALCN channel auxiliary factor 2)
- CACNA1C (calcium voltage-gated channel subunit alpha1 C)
- HLF (HLF transcription factor, PAR bZIP family member)
- ABCE1 (ATP binding cassette subfamily E member 1)
- ERG28 (ergosterol biosynthesis 28 homolog)
- REX1BD (required for excision 1-B domain containing)
- GYG2 (glycogenin 2)
- INO80B (INO80 complex subunit B)
- HMBS (hydroxymethylbilane synthase)
- TMED10 (transmembrane p24 trafficking protein 10)
- CACNG5 (calcium voltage-gated channel auxiliary subunit gamma 5)
- ITGA4 (integrin subunit alpha 4)
- WNT7A (Wnt family member 7A)
- ZNF16 (zinc finger protein 16)
- TANC2 (tetratricopeptide repeat, ankyrin repeat and coiled-coil containing 2)
- IPO7 (importin 7)
- NOSIP (nitric oxide synthase interacting protein)
- CNTN1 (contactin 1)
- ADCY1 (adenylate cyclase 1)
- HMG20B (high mobility group 20B)
- DYNLT1 (dynein light chain Tctex-type 1)
- BTD (biotinidase)
- ITGB4 (integrin subunit beta 4)
- HLTF (helicase like transcription factor)
- CCHCR1 (coiled-coil alpha-helical rod protein 1)
- NR0B1 (nuclear receptor subfamily 0 group B member 1)
- APOE (apolipoprotein E)
- CHI3L1 (chitinase 3 like 1)
- CALU (calumenin)
- ANKRA2 (ankyrin repeat family A member 2)
- PTPRC (protein tyrosine phosphatase receptor type C)
- CSH1 (chorionic somatomammotropin hormone 1)
- ADH5 (alcohol dehydrogenase 5 (class III), chi polypeptide)
- NFIB (nuclear factor I B)
- APOO (apolipoprotein O)
- DEGS1 (delta 4-desaturase, sphingolipid 1)
- PGRMC1 (progesterone receptor membrane component 1)
- CALY (calcyon neuron specific vesicular protein)
- HEBP1 (heme binding protein 1)
- WSB2 (WD repeat and SOCS box containing 2)
- DAZAP2 (DAZ associated protein 2)
- TAF4B (TATA-box binding protein associated factor 4b)
- FN1 (fibronectin 1)

Down-regulated or lower (86):
OXSM, GRM4, UGGT1, ITFG1, CREBZF, GABRA2, AKR1C1, NPM1, FSHB, UBR5, EIF1AX, IL1B, ZSCAN2, ERAP1, PSMB10, GBE1, ETAA1, EHD1, EPAS1, TRIM23, GNAT1, PTMA, CDC6, PPP1R17, WASHC4,
H2BC8, EFCAB11, CALM1, PARD3, HPN, ALDH4A1, TRAPPC6A, TCF20, ACHE, ZSCAN18, CAPZB, FAP, RFX5, BAX, TRIB1, DLG5, CEP164, DR1, XPNPEP3, ST7, CD7, ADO, COL4A3, ESYT1, BMAL1,
GPR161, CDC20, RRN3, NRAS, EPB41L1, PCM1, TBC1D31, MEST, CHIC2, FAM13A, CCDC40, TIAM1, HESX1, CCDC28B, CCNH, APBA1, KCNF1, SGCB, ANK2, CDC45, ADD3, MSX1, ADAM17, DMAC2, DCP1A,
AP1S1, CDKAL1, COG7, C1orf35, CPNE6, IPO13, ANAPC13, MTCL1, FBXO9, FER, ARL6IP4

Gene list: CPC016 MCF7 6H-h-9 dihydrochloride-10.0
